BML-210
Homo sapiens, Harmonizome dataset LINCS L1000 CMAP Chemical Perturbation Consensus Signatures

Set type: small molecule perturbation
Association: gene-small molecule associations by differential expression of gene following small molecule perturbation
Measurement: gene expression by L1000 assay

Increased expression (3):
PYGL DPEP1 NUCKS1

Decreased expression (4):
UBA5 DPH2 AFG2B SLC35E1
